Gene set: AQP3
Species: Homo sapiens
Database: Harmonizome dataset LINCS L1000 CMAP CRISPR Knockout Consensus Signatures
Description: aquaporin 3 (Gill blood group). This gene encodes the water channel protein aquaporin 3. Aquaporins are a family of small integral membrane proteins related to the major intrinsic protein, also known as aquaporin 0. Aquaporin 3 is localized at the basal lateral membranes of collecting duct cells in the kidney. In addition to its water channel function, aquaporin 3 has been found to facilitate the transport of nonionic small solutes such as urea and glycerol, but to a smaller degree. It has been suggested that water channels can be functionally heterogeneous and possess water and solute permeation mechanisms. [provided by RefSeq, Aug 2011] (NCBI Entrez Gene Database, 360)
Link: https://ncbi.nlm.nih.gov/gene/360
Set type: gene perturbation
Association: gene-gene associations by differential expression of gene A following perturbation of gene B
Measurement: gene expression by L1000 assay

Increased expression (250):
FGFR3, RPA3, DCXR, CCNE2, TMSB15A, RNASE6, CPVL, HNMT, B3GNT1, AK4, POLE2, FCGBP, CXCL14, HTRA1, HSD17B6, CDCA4, CCNA2, KIF20A, DNASE1L3, NUSAP1, TXNDC9, SDC2, ECI2, PRDX2, ZNF395,
RBM3, ADH5, GPM6A, GATM, MAP2K6, SLC16A1, SLC4A4, HADHA, TMT1A, TMX1, CLC, SLC37A4, SERPINE2, PDIA3, PRIM1, NUDT21, THYN1, PSMD10, MTARC1, ENO1, MARCKS, MTARC2, PTTG1, MAT2B, CDKN2C,
BIRC5, CDK1, ADI1, HLTF, NSL1, DCK, TMEM14A, ACP6, NANOG, AKR7A2, THY1, SELL, ASF1A, HMGB2, CD209, GGH, SKP1, SAMSN1, COX7B, FABP1, ABHD10, ASH2L, ACOT7, TCFL5, LMNB1,
DLGAP5, ID4, NETO2, HMMR, JCHAIN, FAM162A, RLIG1, ALDH6A1, TRAPPC3, CD2, PEX2, CHN1, SORD, S100A2, DPYD, SUCLG2, MTHFD1, GINS2, CBR4, GSTO1, SNRPG, SIRT3, GLUD1, CA2, RMI1,
SELENOP, CCDC47, ADO, PLPBP, CETN2, FBP1, PCK1, ANXA6, BASP1, RAD23B, BHMT, AASDHPPT, PLEKHF2, CLCA1, ALPL, SLA, PODXL, ALDH5A1, BANK1, EVI2A, CCNF, NDUFB6, LAGE3, MDFIC, UPB1,
COPS4, ALDOC, MMP12, ADK, ADH1C, RCN2, COMMD8, DHFR, HPF1, NEK2, CCR5, CD200, SHLD2, PPA2, HSD11B2, PAICS, CNTNAP2, TMEM176A, UGT2B15, DUT, SLC22A4, PAH, PSIP1, CD52, TNC,
CAAP1, DLEU1, IFT46, PGAM1, TPGS2, PRDX4, TRMT5, NR2F1, IGSF6, GCA, ST6GAL1, UNG, BNIP3L, BCL11A, IMPA2, DDHD2, HMGCS2, ITGAE, TSPAN6, NCAPD3, LY75, ENPP4, CCR7, NTRK2, SEPHS1,
VBP1, CDC42, MMP9, NUP37, PID1, SORL1, SCD, GLUD2, HINT1, UQCRC1, DAB2, INSIG1, ZDHHC6, HAT1, CBX3, ERLIN2, ARG1, ITGB3BP, TMEM14B, A1CF, GLO1, NPAT, RASIP1, ZNF589, MAD2L1,
VCAM1, SDHD, HPRT1, SRGN, RNASE1, MYCL, ESD, NME1, CD48, TFR2, MTMR4, TFDP1, MAFB, CD53, TMEM106C, ARL3, IL17RB, MCM6, MSMO1, CD1C, NUCKS1, LBR, KCTD12, NAP1L3, H2AX,
RRM1, SMC1A, TYRP1, SEC23A, EIF3I, LANCL1, FMO5, TOX3, OCRL, AMACR, EPHX2, CYTIP, MXI1, CDK14, MCM5, CAPZA2, ALCAM, CBR3, PARP16, MAGT1, TMPO, MAGI2, SRI, EGLN3, PTPRZ1

Decreased expression (250):
HSPA1A, MX1, HSPB8, CHAC1, ATF3, CRYAB, MMP1, IFI27, DES, CXCL8, APOD, HSPB1, TFPI2, SERPINB2, MMP7, CDKN1A, KLHL41, CKM, ECM1, PPP1R15A, CXCL1, KRT19, KLK11, ACTA1, IFI6,
ASNS, TNNC1, ISG15, PLK2, CCL20, OSR2, KRT7, TENT5A, HMOX1, LGALS3BP, RTN2, GULP1, SMPX, TIPARP, INPP4B, TNNC2, TTN, IFIT1, SNAP25, NIBAN1, AMDHD2, ISG20, MYL2, ADRB2, CXCL5,
CFD, YBX3, MCM2, SLC38A1, MYBPC1, CD55, IFI44L, EGR1, CEBPB, EEF1A2, MYOT, OAS3, TAP1, TNNI1, CFB, CXCL2, TRIM22, BMP2, DDIT3, SCUBE2, MYH2, HSPA6, IFRD1, TIMP1, MX2,
GADD45A, PTP4A3, NUPR1, TPM2, MYL1, TPD52L1, CSRP3, AMOTL2, GABRP, AKAP12, LY6E, GEM, FHL2, NECTIN2, IRF7, RELB, IER5, DYNLL1, TNNT1, FLRT3, IFI44, KRT14, SRPX, INHBE, XAF1,
FGG, HERC6, IRS1, S100A11, PARP12, MB, MGLL, KRT15, JMJD6, MYBPC2, DNAJB1, DNAJB2, GPNMB, ACADVL, MYOZ2, MYL11, HBEGF, BTG2, TPM3, IL6, LUM, MT1M, JUP, SERPING1, MYC,
PXDN, OXTR, CALCA, RPS4Y1, ATF4, BST2, SQSTM1, TGFA, COL15A1, NEU1, QPCT, ADGRG2, TAC1, ATP1B1, TNNI2, MICAL1, S100P, SOX4, PRSS8, FNDC3B, IGF2R, BTG1, CRISPLD2, TNFRSF10B, SLC24A3,
RRAD, UBE2L6, DUSP5, ATP2A1, FOSL2, CRCT1, GTPBP2, SLC2A6, IFIT3, LCN2, EPHA2, PDE4DIP, GCNT3, CDC34, INPP1, STAT1, CYP24A1, STX4, CLDN1, LIF, AGR2, THBS4, EGFL6, ADAMTS1, SVIL,
MYH3, CRISP3, RABEP2, CAPN6, IGF2BP3, SCGB2A1, FABP4, COL16A1, SLPI, VLDLR, TM4SF1, PHIP, TACC2, SLC19A2, LPIN1, HACD1, MVP, PROM1, ENO3, ALDH1A1, BIK, JAK1, FN1, DLK1, RSRC2,
KCNK3, ARHGAP29, MAGEA4, LRP4, MTF2, GNG11, AKAP8L, ADAMTS5, PLPP2, RIGI, ACTN2, ERBB3, ASS1, OAS1, PMAIP1, DCN, RBPMS, DST, ANKRD11, RYR1, SERPINB8, TNFRSF1A, BCL2L2, RND3, KLK5,
MYO6, JUNB, RRAGD, PLOD3, KRT18, PRAME, PIEZO1, ETS2, GPX7, UBR4, KLF6, PCBD1, TNNT3, BAZ2B, CA3, POLDIP2, TCIM, CNPY3, NAMPT, MEG3, KLC1, SIK1, DRAP1, JUN, STK38
